# EIF2AK1 knockdown 96h HEPG2

Organism: Homo sapiens
Source: Enrichr library L1000 Kinase and GPCR Perturbations
Set type: genes differentially expressed after knockdown, knockout, mutation or overexpression of the named gene
Resource: https://clue.io/

Up-regulated or higher (300):
AANAT, ABCD1, ADAM22, ADAM30, ADAMTS7, ADAMTSL2, ADCY10, ADPRH, ADRA1A, ADRB1, AFF3, AMELX, ARHGAP28, ARMC9, ARSD, ASIC4, ATG4B, ATXN3L, BACE2, BMP10, BMP7, C1orf159, C2orf68, C5AR2, CACNA1H,
CAPN10, CASK, CASS4, CCDC33, CCNJL, CCZ1, CDH9, CDK20, CDK5R1, CDON, CEP250, CEP290, CEP83, CFAP43, CFAP46, CFAP68, CHML, CHRNA4, CHRND, CHRNE, CLSPN, CNOT4, COL19A1, COQ7, COQ8B,
CPLANE2, CRTC1, CRX, CRYGA, CYP11A1, DAGLA, DENND6B, DGKQ, DHRS12, DIDO1, DLX4, DNM2, DOT1L, DRD3, EBP, EDA, EEA1, EEF1AKMT2, EFNA2, ELK4, EMX1, ERN1, ETV2, F2RL3, FAM215A,
FAM224A, FGF8, FLJ11292, FLJ13224, FOXC2, FOXD3, FOXL1, FSCN2, GABRQ, GARNL3, GCM1, GDF11, GGA2, GGTLC2, GIPR, GJA5, GJC2, GNAT1, GNL3L, GPR135, GPR25, GPR68, GPR75, GRIN2D, GRIP1,
GSTT4, GTF3C2, GUCY2D, GUCY2F, H2AC18, H6PD, HAND2, HCG9, HERC3, HES2, HEYL, HIC1, HLA-DMA, HLA-DRB6, HOXA4, HOXB8, HS3ST3B1, HTR7P1, IFNA10, IFNA21, IFNA7, IL10, IL17A, IL2, IL3,
INSL6, JMJD4, KCND1, KCNH1, KCNJ5, KCNQ4, KDELR2, KHDC4, KIAA0087, KIAA1661, KIF25-AS1, KIF26B, KIR2DL1, KIR2DL4, KIR2DS4, KIT, KNL1, KRTAP5-9, LBX1, LCOR, LHCGR, LIG3, LILRP2, LIMK1, LOC100287483,
LOC100507164, LPAL2, LPAR2, LRRC3, LY6G6E, MAGEC3, MAGIX, MAP2K7, MAP4K2, MC2R, MC3R, MEAK7, MED14, MIR622, MLLT1, MMP20, MRPL41, MSI1, MSX2, MTRF1L, MUSK, MVK, MYH15, N4BP1, NAA60,
NAG18, NCAPH2, NCOR2, NDOR1, NDUFAF5, NEUROG3, NOL10, NOP14-AS1, NPVF, NPY4R, NR2F6, NR5A1, OCM2, OMP, OPRL1, OR10H2, OR1D2, OR3A2, OR7E87P, OSBPL7, OTOF, P2RX6, PCDHGA11, PCYT1B, PDE6A,
PGK2, PGP, PHLPP1, PIK3R4, PIWIL2, PLEKHH3, PLSCR2, POU4F3, POU6F2, PPIAL4A, PPP4R4, PPY2P, PRDM16, PRDM5, PRDM8, PRR34, PRX, PSG3, PSG4, PSKH1, PTGER1, PTGS2, PYGO1, RABEP2, RAD51,
RBBP9, RBM12, RBM12B-AS1, RBMXL2, RBMY2FP, RCVRN, RPL10, RPL19, RS1, S1PR5, SAA3P, SARDH, SBF1, SCRT1, SCTR, SEC24D, SH3PXD2A, SIX5, SKIL, SLC25A42, SLC26A1, SLC2A4, SLC35E1, SLC6A9, SLC7A4,
SMG7-AS1, SNTB2, SNTG2, SOX30, SP3P, SPATA6L, SPICE1, SRSF1, ST3GAL2, ST3GAL4, ST3GAL5, ST8SIA2, STAMBPL1, SUV39H2, TAFAZZIN, TAOK2, TBC1D5, TBX1, TEX13A, THRB, TIMM50, TIMM8A, TNFRSF4, TNNI3K, TNP2,
TP73, TREML2, TREX2, TRMT44, TRPC7, TSC2, TSSK1B, TSSK2, UNC93A, UNKL, URB1, VENTXP1, VPS50, WNT1, XCR1, ZBTB14, ZC3H7B, ZNF157, ZNF362, ZNF460, ZNF556, ZNF614, ZNF701, ZNF749, ZXDB

Down-regulated or lower (300):
ITGB3 SNCG STRN4 DPF3 RPL24 OR12D2 SLC25A38 ACRV1 ULBP1 CAMK2B NEURL1 EXD2 KRTAP2-4 ZBTB7A CLCN1 NVL RPLP0 SIRT3 B2M KCTD2 SUMO2 OR6A2 VAMP2 H1-6 SCNN1G
H2AC15 GPR45 SGK2 CACTIN CST8 SPR PSMC1 SNX29 CCDC7 FRS3 TCHH RPL32 UBXN1 QSER1 VPS52 TRIM9 RPS27 WDR46 GRM6 PFDN6 PRAMEF11 RPS4X TJP3 HSPA4 SIRT4
RPS13 CCDC106 TRPM3 DSCR4 POLR3F POLR2J4 ATF7IP TACO1 ZNF384 H2BC11 MAP2K2 AKIP1 SLC9A8 PCMT1 CDH22 TPT1 FBXO28 FLJ20712 PCGF1 DNAJC11 ZNF639 ZNF839 KPLCE TNK1 SNRPC
CALM1 DHX30 H4C4 RECQL5 MEPE TTC19 SMIM2 MTERF1 TES RPS29 CMKLR1 RPL6 MMP17 NRXN3 ACBD4 OR7C2 CRY2 GRM1 H3C8 KLHL1 DCUN1D2 MOAP1 SLC24A1 BTRC VPS13D
H2AC13 PAFAH1B3 WNT8B LOC100131510 COX10 ATP6V1D CPLX2 KCNC4 PELP1 NOL11 ZFPL1 SNRPB2 PARP1 NARS1 KCNJ6 CLTA RPS6 DCAF4 WNT16 DMTN GJA9 RCE1 SNW1 SLC5A7 CHRNA10
THTPA ADARB2 GUCY1B2 MRPS16 RUNX2 TRD ZNF408 NPAT SLCO1A2 KMT2A RAB3A APC ATG16L1 N4BP2L1 CNGB3 MAP3K12 ZNF133 SQSTM1 ZIC4 CDK5RAP1 TAP2 SLC67A1-AS PRKAA2 WDR55 RBMS2
RPS18 PEX16 H3C6 RPL3 RPH3A H2AP ZFP37 UQCRB OSGIN2 KCNJ14 NT5M KCNK15 NPY2R CTAGE1 EEF1G MKS1 HFE ZBTB40 DRICH1 NEU2 TRPV1 CABP2 MTF1 FOXO3 USP24
TSC22D3 HOXC13 NUP188 TRBV10-2 GMNN CCL24 MTOR PPP2R1B CHRNB3 SPART HEXIM1 OCLM PSMD9 SLC30A10 TOE1 ZNF280B CNKSR1 RPLP1 SURF2 ADAM20 CASC3 NDUFS3 TRMO KIR3DX1 RPL13A
GRAP2 PTPRJ ZMYM6 AAK1 OR1A1 PSMB5 FAM90A1 KCNA2 LAP3 SOCS3 SLC4A1AP MADD SCN2B PTPRS ABCD4 FOXE3 GTF2A1 RPL7 KHK GPATCH1 RPS24 MAG ZSWIM1 TPGS2 DHX8
EMC3 FGF23 ZBTB11 NHERF4 DDX28 RPL30 PDCD6 LOC100134713 ITPK1 UQCC1 RBP3 ARIH2 YBX3 GPATCH3 TMEM94 SPAG7 CRYGD GEMIN2 RNF8 RPL23A ZNF484 OR2F2 EML2 GGA3 PSMB8
S100A5 RPS15A RAD54L2 NOL9 GNAO1 OR2B6 AP4S1 MT4 H2BC17 TUBA8 PANK2 PSME1 SRC KANSL3 CTR9 PDSS2 PREX2 RPL37 SLC38A12 MAFK STXBP3 FAM50B TEDAR RPSA MGC12488
KRT8 SMG6 H2BC3 SBNO1 CNDP2 ACP2 DOLPP1 NEUROD6 CCDC9 PKLR TRPC3 MED25 RPL39 CUL5 DNAH2 RPL41 CEBPB DGKE DGCR5 PCDHA2 EFR3B H4C13 NUP85 ABCG4 OPRM1
